Gene list: BRD-K78431006_crizotinib_PC3_24_h_0.04_um
Species: Homo sapiens
Database: Harmonizome dataset LINCS L1000 CMAP Signatures of Differentially Expressed Genes for Small Molecules
Set type: small molecule perturbation
Association: gene-small molecule associations by differential expression of gene following small molecule perturbation
Measurement: gene expression by L1000 assay

Increased expression (60):
- TGFBI (transforming growth factor beta induced)
- THSD7A (thrombospondin type 1 domain containing 7A)
- 1060P11.3
- COL9A3 (collagen type IX alpha 3 chain)
- CP (ceruloplasmin)
- LYN (LYN proto-oncogene, Src family tyrosine kinase)
- CCL20 (C-C motif chemokine ligand 20)
- REG1B (regenerating family member 1 beta)
- CXCL1 (C-X-C motif chemokine ligand 1)
- CHN2 (chimerin 2)
- IGLJ3 (immunoglobulin lambda joining 3)
- C1R (complement C1r)
- EPHB2 (EPH receptor B2)
- DUOX2 (dual oxidase 2)
- LAPTM5 (lysosomal protein transmembrane 5)
- APOC1 (apolipoprotein C1)
- NAV3 (neuron navigator 3)
- MYRF (myelin regulatory factor)
- SPP1 (secreted phosphoprotein 1)
- MAP2K5 (mitogen-activated protein kinase kinase 5)
- XIST (X inactive specific transcript)
- CCL2 (C-C motif chemokine ligand 2)
- STEAP1 (STEAP family member 1)
- GUSBP11 (GUSB pseudogene 11)
- ALDH2 (aldehyde dehydrogenase 2 family member)
- PDZK1IP1 (PDZK1 interacting protein 1)
- ARG2 (arginase 2)
- SERPINA3 (serpin family A member 3)
- MMP9 (matrix metallopeptidase 9)
- ABAT (4-aminobutyrate aminotransferase)
- C1S (complement C1s)
- APBB2 (amyloid beta precursor protein binding family B member 2)
- KLRK1 (killer cell lectin like receptor K1)
- IGLV2-23 (immunoglobulin lambda variable 2-23)
- HLA-DMA (major histocompatibility complex, class II, DM alpha)
- PLA2G2A (phospholipase A2 group IIA)
- IGKV3-20 (immunoglobulin kappa variable 3-20)
- LIMCH1 (LIM and calponin homology domains 1)
- LTB (lymphotoxin beta)
- IGL (immunoglobulin lambda locus)
- TLCD3A (TLC domain containing 3A)
- DUSP10 (dual specificity phosphatase 10)
- REG1A (regenerating family member 1 alpha)
- FOSL2 (FOS like 2, AP-1 transcription factor subunit)
- IGHM (immunoglobulin heavy constant mu)
- RARRES2 (retinoic acid receptor responder 2)
- COL1A1 (collagen type I alpha 1 chain)
- MXRA5 (matrix remodeling associated 5)
- RARRES1 (retinoic acid receptor responder 1)
- SIK1 (salt inducible kinase 1)
- MKNK1 (MAPK interacting serine/threonine kinase 1)
- ITGAV (integrin subunit alpha V)
- SLC11A2 (solute carrier family 11 member 2)
- CD8A (CD8 subunit alpha)
- SERPINB4 (serpin family B member 4)
- SERPINB3 (serpin family B member 3)
- NR4A3 (nuclear receptor subfamily 4 group A member 3)
- UCHL1 (ubiquitin C-terminal hydrolase L1)
- SERPINF1 (serpin family F member 1)
- LGR5 (leucine rich repeat containing G protein-coupled receptor 5)

Decreased expression (33):
- ADIRF (adipogenesis regulatory factor)
- ADM (adrenomedullin)
- AK4 (adenylate kinase 4)
- ANXA1 (annexin A1)
- AREG (amphiregulin)
- CA2 (carbonic anhydrase 2)
- CAV1 (caveolin 1)
- CD24 (CD24 molecule)
- CD36 (CD36 molecule (CD36 blood group))
- CD59 (CD59 molecule (CD59 blood group))
- CX3CR1 (C-X3-C motif chemokine receptor 1)
- CXCL14 (C-X-C motif chemokine ligand 14)
- EIF5A (eukaryotic translation initiation factor 5A)
- EPCAM (epithelial cell adhesion molecule)
- ESR1 (estrogen receptor 1)
- HBB (hemoglobin subunit beta)
- HPGD (15-hydroxyprostaglandin dehydrogenase)
- HSD17B2 (hydroxysteroid 17-beta dehydrogenase 2)
- ID1 (inhibitor of DNA binding 1)
- LAPTM4A (lysosomal protein transmembrane 4 alpha)
- LOC100505650
- MARCKS (myristoylated alanine rich protein kinase C substrate)
- MFAP5 (microfibril associated protein 5)
- MGLL (monoglyceride lipase)
- PHLDA2 (pleckstrin homology like domain family A member 2)
- PTHLH (parathyroid hormone like hormone)
- SDC4 (syndecan 4)
- SERPINE2 (serpin family E member 2)
- SFN (stratifin)
- SLC6A8 (solute carrier family 6 member 8)
- SPOCK1 (SPARC (osteonectin), cwcv and kazal like domains proteoglycan 1)
- SRPX (sushi repeat containing protein X-linked)
- TACSTD2 (tumor associated calcium signal transducer 2)
